Organism: Homo sapiens
Source: CM4AI KOLF21J CRISPRi Gene Perturbation Atlas, Harmonizome

Up-regulated genes (289):
SPATA16, NHLH1, TMEM150B, MOGAT3, SLC25A28, ILF3, SLC52A1, YIPF2, TBATA, ABRACL, COXFA4, MEIOB, ERAP2, TIGD6, CLEC5A, CDC20B, KLC3, CFAP276, STAT6, OR8D4, CDK5R1, COPRS, FAM153A, ALOX15, CARD14,
PFDN2, DEFB131B, SEL1L2, ITGA11, ABCA9, ENY2, EFHD2, KLHL10, RNASE4, SLCO1C1, CYP4A22, LOC124904942, KCNV1, GPR149, MTPAP, ASB17, HCFC1, TBX19, SLC13A3, SIDT1, GSTT2, FPR1, UBQLNL, OR2AT4, CHRND,
CASS4, INCA1, SCNN1B, TTC23L, RNH1, IGFBP2, MYL5, TMEM267, CD160, SERPINA11, VTCN1, IRAK4, TTLL12, CTSF, GADL1, NGFR, S100G, SLC22A8, SPAG1, GLYATL3, TBX6, TMC4, PKP1, GAPDH, C10orf105,
ANGPTL8, LIPC, PTGFR, CALY, CYP4B1, ANKRD7, PLA2G2C, ERVW-1, SCN10A, RNASE9, NAV1, KDSR, GGTA1, TMEM212, ANKRD61, TIGAR, VSNL1, ANKRD34A, SLC2A2, PROZ, NHSL1, LAMB4, KLF1, SHISA7, TMIGD3,
STX17, HLF, UPK3BL2, OPALIN, HSD17B2, TRPM1, GGA2, DMKN, CDK9, EEF1A1, CHRDL2, RPS12, DMP1, RASL11A, WTAP, ADAM18, KRTAP4-1, LRRN4, TMEM82, GPR62, LEO1, MN1, PFN4, SEMA3G, BTG4,
HMGCLL1, DRP2, CD48, CDO1, ATP5MC3, DAND5, UGT1A1, C1orf146, GNAT3, PAX7, HAL, TCEANC, GBX1, CRHR1, TRMT1L, ARHGAP40, FAM86B2, EPGN, EXTL1, PSMA8, ELFN1, GOLGA6L4, TNFRSF6B, TGM2, HSF4,
BLOC1S1, TMEM176A, LGALS2, SLC17A8, SLC66A3, ABCB11, TTLL8, UBXN10, SNRPD1, RGPD1, CWC22, SLC26A7, MUC20, CFAP97D1, COXFA4L2, NPFF, ISLR2, PAICS, SPEGNB, TTYH3, PVRIG, S100B, SLC6A20, CHRNE, XKRX,
CSH2, KCNRG, ALDH3A1, LRFN2, CLDN19, TEX36, PLEKHG7, GAD2, SH3TC2, CCDC158, ZNF513, SMTNL2, NUFIP1, BGN, ART4, SPATA46, L1TD1, CLNK, ABCG5, CASP4, PRH2, ZNF726, SERPINE1, PIWIL1, STK31,
FAM90A1, NLRP9, GCSH, ATP6V0E1, SAMD15, WAS, SOST, PGC, RHOJ, PFKFB1, SPCS2, CA5A, TBX15, GPR35, SERPINB3, PKDCC, CFP, EFCAB8, TANC2, OTOF, CCNL1, RPS16, KLHL1, ANXA5, GLRA2,
AWAT1, BAHCC1, DRC5, NRBF2, PRSS38, PCDHAC1, SOX6, MYDGF, WDR38, NDUFA8, TULP2, ISL1, COL20A1, C22orf42, EGR2, DGAT2, DPP9, EXOC3L1, MXRA8, ZNF831, GALR2, RSPH10B2, GLRX, CTF1, CFAP95,
NANOS3, OR13A1, SLC39A2, GYS2, ETNPPL, TRDMT1, CABP5, SLC32A1, SMPD3, STMND1, PRRT4, PITPNM1, RPS6, RGS11, TMEM179, IRF4, GPX1, ADGRD1, IFRD2, MSC, MOGAT1, BTF3L4, VSX2, B4GALNT1, TEKTL1,
THRSP, RAD9B, DES, LST1, CATIP, NRG3, B3GNT8, PPIB, RTN4RL1, ERH, IL15RA, HLA-DOB, KIAA0040, HBZ

Silenced gene: NDRG2
